Gene list: Setmar Sequence-Specific Histone-Methylase Broad GSE108773 2
Species: Homo sapiens
Database: Enrichr library RNAseq Automatic GEO Signatures Human
Study: GSE108773
Set type: genes differentially expressed between conditions of a GEO RNA-seq study

Up-regulated or higher (250):
ACTMAP SMG1P4 PSG5 BGN DENND4A FYCO1 SIN3A ADAM12 NMB ALDH1L1 IGLV1-51 ALMS1 RP11-458D21.5 PDPR HEXB UBL7 TGFBI TBL1X HERC1 EPG5 NPTXR PDE2A PLEKHH1 WNK1 POTEH
TUBGCP6 PI4K2A DCAF5 TSHZ2 SYNGAP1 ANKHD1-EIF4EBP3 KIAA1671 MYO9A HTT AC011330.5 HPS4 KCNH1 SH3GL3 ZNF221 SAMD14 ZFYVE26 ZNF460 GOLGA2P10 GOLGA8IP NBPF8 HEYL RP11-822E23.6 RP11-152F13.13 ZNF697 FBXL18
NYAP2 TRPV3 TLN2 CSPG4P10 DDI2 AC009237.17 HCN4 ADAMTS6 COL5A1 ACSBG1 CFB MYCBP2 FANCI FLNB TM6SF1 CRTC3 GALNT16 MCM2 C4B_2 RP11-274B21.1 ATG16L2 RP11-244H3.4 SLC24A1 GOLGA6A MEGF6
MYADML2 EDC3 SCAMP2 ULK3 NR2F1 EGFR ANKRD11 DNM1P51 DGKI H4C9 POLG MTOR NOTCH2 TBC1D2B TMEM217 BBS4 ELAPOR1 AC096949.1 PSG4 PAN2 TTF2 RP11-432B6.3 MED15P1 PLA2G4C SPEN
ADAT1 WASH5P ZXDC EBLN2 RIMBP3B HBG2 AC092835.2 CGB1 TATDN2P2 SLC9A3P2 CEP295 NOP9 TUFMP1 RP11-1319K7.1 CXCL12 FASN RP11-449H3.3 XYLB ANO2 TBX10 CLUHP5 BTAF1 VPS13B FANCA CDC42EP1
BCR OTUD3 SIPA1L1 CLUHP4 RP11-574F21.3 MFGE8 ZNF609 CTD-2192J16.17 SVIL GNL3L NUP214 MAN2C1 ZXDA RTN1 PDE8A HIVEP1 AKAP13 ZNF778 DUX4L26 NBPF26 EEFSEC PHF8 DNM3 PKD1P1 PRDM2
AC026348.1 HBE1 PRKXP1 ZNF592 IGF1R PGM5P2 ABCA3 KBTBD11-OT1 SRCAP PDZRN3 RPL32P3 CCDC144BP CPSF1P1 PALM2AKAP2 SMG1P1 ZFP91-CNTF CHD2 PRG2 SF3B3 CTD-3138B18.4 SMOC1 CRACR2A SNX18P8 TBX4 ADAMTS17
ZNF80 VSTM4 RP11-384K6.6 PEAK1 ARNT2 ZNF469 COMMD3-BMI1 NCR3LG1 DISC1 NUP210 SPOCK2 ADCY1 ATP2B2 PDGFC MAN2A2 KCNE4 SCAND2P AL034550.1 PSD3 RP11-613M10.8 NAV2 C1orf115 AC004159.1 LARGE1 ASAP2
AC009238.7 ROS1 RP11-381E24.1 EP300 STRIP1 AFG3L1P RP11-724O16.1 RGPD5 GUSBP9 SNX18P14 PKD1P6 DMBX1 TNFRSF9 CHURC1-FNTB HOMER2 PARP6 USP2 AC009133.22 RP11-195E2.2 EMSY H2BC12L ERC1 LOXL1 ABHD2 VPS13D
TTN TICRR STOML1 PI4KA SRRM2 TMEM184A CSPG4P5 MYO18B DENND2D PSG8 CSPG4P11 NF2 FAM153B AC093616.4 PXK TCN2 AC023283.1 SYNDIG1 UBAP1L LINC02881 ATP11A CECR2 KSR1 SLC6A17 CELSR2

Down-regulated or lower (250):
ABCA10, ABCA8, AC009950.1, AC011043.1, ACHE, ACTA2, ACTG2, ADAM28, ADAMTSL1, ADAP2, ADGRD1, ADM, AHSA1, AKR1C3, ANGPT1, ANK1, ANKFN1, ANOS1, AOC1, APOE, ARL4D, ASB9, ATP6V0A1, AURKC, BCAP29,
BMPER, BOLL, C11orf96, CACNA2D4, CALHM5, CAND2, CASP1, CBLN1, CCL26, CD1D, CDK15, CFAP300, CIPC, CLDN23, CLDN3, CLEC3B, CLIC3, CLIC5, CMBL, CNPY4, CNR1, COL1A2, COL24A1, COL26A1, COL5A2,
COL9A3, CPXM1, CRABP2, CSRNP3, CTAGE1, CTCFL, CTD-2510F5.6, CXCL14, DCLK1, DDO, DDX60L, DGKK, DLX3, EBF3, EPCAM, EPHA3, EPN3, EPPK1, F3, FAM20C, FAS, FAT3, FBLN2, FCGR2A, FHOD3,
FLT1, FNDC7, FOLH1, FZD1, GABRA5, GAGE1, GAGE12F, GAGE12G, GAGE12H, GAGE12J, GALNT17, GALNT5, GALNTL6, GAS1, GASK1B, GDF15, GIMAP2, GIMAP6, GLT1D1, GNG11, GREB1, GREB1L, GSTZ1, HAS2, HBB,
HEPH, HLA-DRB1, HMGA2, HMGCS2, HSCB, HTR2A, HTR3A, ICAM2, IFI27, IFI44L, IGF2, IGFBP5, IGHV3-43, IGHVII-44-2, ISM2, JAG2, JUP, KLHDC7A, KRT4, LCK, LHX1, LLNLF-173C4.1, LRRC15, LRRC3, LRRC38,
MAGEA2B, MAGEA9B, MAGED4B, MAP2K6, MAPK8IP2, MAT1A, MATN3, MFAP5, MGMT, MLLT11, MMP13, MPZL2, MRPS6, MT1E, MT1G, MT1X, MUC3A, MYL1, MYL2, NALF2, NDN, NEFL, NEXMIF, NPY1R, NRG4,
NRROS, NSG1, NUDT14, OAS1, OAS2, OSR1, PABPC1L2B, PAGE5, PASD1, PCDH7, PCDHB16, PCDHB6, PCOLCE, PCSK9, PDCD1, PDE4B, PEG10, PHACTR3, PIGP, PIK3CG, PIPOX, PLA2G7, PLAU, PLEKHA6, PNMA5,
PON2, POSTN, POU3F2, PRMT2, PRR16, PRR29, PRSS35, PTF1A, PTPRCAP, RASL10B, RBFOX1, RIMBP2, RP11-167P23.2, RP11-295H24.3, RP11-415I12.2, RP11-73M18.2, RP11-864G5.1, RPL22L1, RSAD2, RYR1, SAMD9L, SCN2A, SCN3A, SDHAF3, SEMA3A,
SERPINB5, SFRP1, SGCD, SGCE, SH3TC2, SIGLEC14, SIPA1L2, SLA, SLC5A12, SLFN13, SNAI2, SNCG, SOD3, SP9, SPATA31C2, SPINK6, SPP1, STC1, STEAP1, SULF1, SUPT3H, SYPL1, SYT5, TAC1, TBX5,
TCEAL2, THBD, TM4SF18, TMEM120A, TMEM158, TMEM176A, TMEM255A, TMEM60, TMEM92, TNFSF12, TRABD2A, TRIM49C, TRIM53AP, TRIML2, TRNP1, TXNIP, UNC5D, VCX3A, XAGE2, YWHAEP7, ZBED2, ZIK1, ZNF415, ZNF648, ZSCAN18
